CPC018 HEPG2 6H-cyclosporin a-10.0
Homo sapiens, Enrichr library LINCS L1000 Chem Pert

Set type: genes differentially expressed after treatment with a drug or compound
Resource: https://clue.io/

Up-regulated or higher (50):
AAK1, ACO2, ACSF2, ADH5, AKR1C2, APOL5, ARG2, ARIH2, ASMT, ASRGL1, ATAD2, ATP11B, BBLN, C5, C6orf62, CBLL1, CDK19, CEP83, DNMT3L, DNTTIP2, DPM2, EIF4B, EPN2, ESR1, EZH1,
FERMT2, FKBP15, FSCN1, FSTL3, GAD2, GAR1, GSTM1, HCRTR2, HYOU1, ITSN2, KANSL2, KDELR2, KDM4B, KIF5C, KRT8P12, MSX1, NPM1, PKP3, PRKAG2, PSMA7, RBM15B, RNH1, SASH3, SSBP2, STX1A

Down-regulated or lower (34):
ACOT7 AKR1C1 ANKRD27 APAF1 ATP6V0E1 CACNB2 CD58 CDC14B COMT DAXX DNAJC9 DRD1 EML3 FAT1 FGA GATA1 GP2 GPR88 HSPA1A IL1R1 LARP1 MELK MOG MTCL1 MYL9
NOLC1 NRSN2 NRTN OR10J1 P2RY13 SCRN1 SUZ12 TLR5 TPD52L2
